Organism: Homo sapiens
Source: Harmonizome dataset CM4AI KOLF21J CRISPRi Gene Perturbation Atlas
Set type: gene perturbation
Association: gene-gene perturbation associations by differential expression of gene A following perturbation of gene B
Measurement: gene expression by RNA-seq

Increased expression (348):
NTF4, PCDHGA7, FAM229A, PCGF1, SDR42E2, REEP6, EIF3CL, ADRA1D, SLC5A8, ARHGAP30, PER2, TNFAIP6, NRN1, SP100, CNGB3, TM6SF2, OR1F1, VSTM5, SLC46A1, POTEI, KANK4, GPR150, OVCH2, PCDHGB2, SLC22A6,
LTBP2, ZNF837, FYB2, PKHD1L1, CCDC177, IQCJ, CNTN2, CTF1, SERTM1, NECTIN4, PBOV1, CPT1B, ARHGEF15, SLC25A41, GCKR, SLC22A13, OLIG1, TCHH, ARHGAP36, PAX5, CEP295NL, AADACL3, GPR22, ZNF233, WT1,
TNFSF10, LMO1, FAM86B2, SCNN1G, ASB14, F7, GUCY2D, AIRE, TMC8, ETV2, PRR22, RPH3A, SPON2, HIC1, EVPL, PRDM1, ARID5A, BLOC1S3, LHX1, PANO1, MYO16, PRDM16, TRPC5OS, DEFB124, TMEM72,
LRRC10B, ANKRD45, LCN12, SPNS2, KCNE1, YY2, IDUA, GNRHR, NAA11, NCCRP1, CRYGS, EBI3, TMEM276-ZFTRAF1, ZNF705A, HNF1A, ASIC4, LRRC73, BARX1, EXOC3L1, FAM186A, ARHGEF33, RUNX3, OVOL3, ZIC4, GOLGA6L4,
OR8D4, BBS5, GAPDHS, REP15, BDKRB2, LRTM3, SPMIP7, DORIP1, ZC3H11C, NPIPA6, UBE2L5, TEX46, ALKAL1, JAML, KASH5, TTLL13, CLDN16, CD300LF, DUSP8, MYZAP, VIT, CCDC17, TUBA3D, CLEC12B, CHADL,
FGF21, SLC5A2, AKR7L, GPR55, CTRL, IZUMO3, SLC6A18, CD200R1L, SLC16A11, SCGB3A1, NDST4, MBLAC1, HES4, MYBPHL, LOC124905976, TFPI, TLE6, POMC, LBHD1, TAS2R31, FPR2, PLVAP, TSSK4, IL4I1, ZNF285,
ABCC2, STKLD1, CD274, INHBE, INHBC, TOMM20L, HSF5, NOX1, F11, KLF1, ZSCAN16, TMEM61, TDRD15, KCNF1, IL36R, TTC9B, CRHR1, OR52K1, ISL2, PCDH12, KRT222, SUPT20HL1, SLC13A5, CEACAM16, RASGEF1C,
CMTM2, CPO, PCDHGB1, DACT2, DACT3, ENDOU, EBF4, LRRC43, ITGA8, TMEM132D, CYP8B1, FBXO48, EGR2, HLA-G, SERPINB2, OTP, GPRC6A, ADAM11, GBX2, PPP1R27, ADRA2A, GOLGA8H, CCDC170, ALPP, DMRTB1,
SEZ6L, FAIM2, LDLRAD2, IGSF10, KLK6, KLK2, CWH43, CALR3, CTXN2, MESP2, RBM24, HTR1B, PENK, NCR1, HMGB4, LOXHD1, MYLK3, PHOX2A, PSORS1C2, CASR, MSANTD1, MADCAM1, THEM5, PTGDR, LPAR5,
KCNJ11, SDSL, RNF222, TGM2, GABRG1, CD38, TNS2, NLRP7, CLNK, IER5L, RUFY4, EPN3, LCP1, PIK3C2G, OR4M2, MEIG1, CHTF8, GRAP2, FZD1, LRRC39, FADS6, SDHB, THEMIS2, GPRC5C, ZNF165,
SLC8A2, TRIM3, PARS2, FDXACB1, RNF130, BICD1, TTYH1, NOVA1, ATP8B3, RAB3IL1, CLMB, NUP50, TXNDC15, ZNHIT1, TCF3, IRS4, ARHGEF40, TAFAZZIN, KLHL42, CCDC63, VSTM2B, ZNF524, CCKBR, DDX60L, SRCIN1,
WNT3, RBM11, NDRG2, MARK1, CRYZL2P-SEC16B, RAPGEF3, SYT15B, NBPF26, KIAA0825, ZNF527, ANK2, NFE2L3, TMEM80, RAMP2, PKD1L2, OAF, CA7, DENND2A, GRK3, PPP1R8, TMEM69, PRKCB, RALB, SLC5A3, FHOD1,
HENMT1, TCAIM, CCDC3, CALU, PLD3, AKAP19, ANKLE1, ZNRF1, PRKG1, SLC25A37, AP4S1, LANCL2, EPHA2, TMTC1, SYP, ZNF22, MRGPRF, MCM3AP, NHS, MUC4, TMEM59, ZER1, ECH1, PGAP6, TNPO1,
ASMTL, TEN1, CRACD, TIPARP, STOX1, BFSP1, BSG, IFT27, TPM2, TMEFF1, LGALS3BP, MIGA1, ELOVL1, ANKRD9, MIB2, GSTA4, UBFD1, NKIRAS2, GINM1, PLPPR1, HMGN3, FBXO34, PPP1R15B

Decreased expression (143):
ZBTB33, INPP5K, APOBEC2, PLXNA3, ZNF841, PTGER3, SYNPO, LMOD1, ZNF557, TMEM130, MGARP, C2orf80, AK8, IFI6, FIBCD1, RNASE1, PRSS27, DCLK3, AGBL4, MFSD6L, UBE2U, MUSK, SHC2, NTMT2, GRAMD2A,
EVI2A, PWWP3B, ARSL, NBPF10, EFCAB12, IAPP, HAP1, IRF2-DT, ABCB1, TFF3, FAM24B, SLC26A3, WDR81, PCDHB14, SDS, CEL, ENHO, SENP8, ATG7, RPL36, H4C4, ATP1A3, CHKB, CBFA2T2, SERP2,
CCDC15, PLK3, DCUN1D2, LDAH, DPH6, DDX24, EEF2, ADPGK, ZDHHC1, WDR72, ZNF155, ZFTRAF1, LLGL1, SH3YL1, ZKSCAN7, NOP56, CPSF6, RPS2, DRAM2, MRPL12, SLC10A1, GNG3, FAM89B, CCDC86, ACTR8,
PABIR3, ZNF382, PLAU, KHK, NDUFA6, HGH1, CKMT1B, EGLN1, ATPAF1, PAK1, PTK2, LMAN1, KCNS3, TMEM254, SPDYA, LENG9, LRATD1, BMAL1, KDM1A, ZNF496, RAI1, CNP, RPP21, EIF3I, OFD1,
ACTN4, RPS5, GOLGA6L9, ARHGAP1, ZMYM2, POLR2J, CSNK1G3, CEP162, ACAD9, MACO1, HEATR3, RPL7, LYRM7, SNN, EIF3G, GPR173, UNC79, FAM133B, CHST3, DCTN1, MAP3K21, NAP1L1, OCIAD2, CNBP, NASP,
IMPA1, BOLA3, HAUS1, PHOSPHO2-KLHL23, DNAAF10, RPUSD1, EXT2, ZFYVE21, SLC27A5, SYN1, PIK3R5, NOP14, TUBA1B, CYB5B, MSANTD7, ACSL4, NOP2, GSTZ1

Gene list: INTS13
integrator complex subunit 13 (NCBI Entrez Gene Database, 55726)
